Using Kdm4 Knockout Haematopoietic GSE129137 1
Mus musculus, Enrichr library RNAseq Automatic GEO Signatures Mouse

Study: GSE129137
Set type: genes differentially expressed between conditions of a GEO RNA-seq study

Up-regulated or higher (250):
Slfn9 Cibar1 Runx3 Glrp1 Mettl9 H2bc23 Akip1 Slc14a2 Raver1 Cdk16 Wars1 Gbp4 Zswim1 Vwf E2f2 Zbed6 Slco3a1 Atp5mc1 Selp Rffl Phf11d Bin2 Kbtbd12 Tjp1 Rbpj-ps3
Ces2g 4833439L19Rik Ly6a RP23-62O7.9 C920009B18Rik Rrm2 Xaf1 Sgo2a Cd68 Cd81 Apol9b P3h2 Ube2r2 Cxcr2 Tmc8 Stag1 Pcbd2 Espnl Sfmbt1 Slco4a1 D5Ertd579e Troap Oas3 Adcy3 Rap1gap2
Gm6483 Igtp Atp5f1b Gm15542 Cdc25c Zfp280c Reep6 H2-Eb1 Ntng2 B3gnt5 Wwp1 Urod Irf7 Trim65 Git2 Rhbdd1 Ccdc15 Mx1 Prps1l1 F10 Adgrg3 GM42419 Rnf168 Gm12411 Gm17195
Gpd1l Arf1 Hmgn3 Clu Dars1 F5 Klrb1f Cfap298 Snrpd2 Pcdhb17 Pcdhb16 Vps33b Arhgap10 Wdr46 Hsp90b1 E2f4 Rnf38 Dnaja1 Mydgf Rab7 Mcm6 Ppih Calr mt-Nd4 Ifi44
Coro1c Prkca Sec22c Gbp9 Prkdc Ms4a4c Nol6 Rogdi Ggnbp1 Ldlrad3 Lgals9 Parp9 Cd74 Nop56 Cep295 Gstm2 Oas2 Podxl Gp1ba Eif2ak2 Sdf2l1 Faim Hbb-bt Il12a Cercam
Psat1 Tst Hsbp1 Gvin1 Ifit1 Utp20 Tuba8 Mthfd2 Gvin2 Rab4b Gatc Unc5a Gp1bb Stat2 Pdzd4 Muc5b Slc22a3 Basp1 Trim12c BC106179 Abhd12 Hspd1 Bmpr1a Mpst Grin2d
Clca3a1 Faap24 Parp14 2510009E07Rik Slc14a1 Adam4 Stox2 Cd180 Gvin4 Tnnt1 Ncoa2 Ifit3b Myo10 Rab6a Pde5a Ttl Tsfm Dglucy Zmat3 Slfn5 Cdca5 Gm6919 Gnl3 Iigp1c Zfp871
Cenpe Gm8203 Poc1b Sfrp1 Cdc27 Cdkn1a Parp10 Ckap2l Ints14 Pbx1 Itga2b Ankle1 Nme1 Zdhhc24 G3bp2 Homer1 Kazn Zeb2 H2-Aa Ercc8 R3hdm1 Bcl2 Slc7a1 Rtp4 Gm14288
Rtca Dynlt1a Eif5a2 C1galt1 Rmi2 mt-Cytb Muc5ac Rnf213 Tshz3 Ube2d-ps Mfsd2b Cct3 Herc6 Bcorl1 Heatr1 Tgtp2 Nup155 Hsph1 Slc4a8 Alox5 Yipf1 Nckap1 Myom1 Cavin2 Gm12020
Fkbp11 Nfs1 Vti1a 1810055G02Rik Nav1 Washc5 Caprin2 Oasl2 Ecm2 Serpina3g U2surp B2m Luzp1 Pde10a Cxcl10 Iigp1 Prr11 Rimbp3 Ifi30 Rsu1 Gemin5 Rangap1 Lrp8 Mrpl35 Scyl1

Down-regulated or lower (249):
2610524H06Rik 3110009E18Rik Acbd5 Acox1 Acsf2 Acsl3 Acy1 Adam10 Adam22 Adamts1 Aim2 Alcam Als2 Ankrd13a Anxa6 Armcx1 Arrb1 Atf7ip AW209491 B3gnt7 B4galt1 Ca1 Ca2 Casd1 Cc2d2a
Ccdc91 Cd59b Cd63 Cdc42ep4 Cenpb Cert1 Cldn34c1 Clk1 Cmah Cnot12 Crlf2 Csf1r Csf2ra Cul7 Cul9 Cwc27 Cyfip2 Cyp2j6 Cyp2j9 Cyp4v3 Cyria Ddx5 Dedd2 Dis3l Dnah8
Dnajb13 Dnmt3a Dpp4 Drc4 Eea1 Eef1e1 Eef2k Eid1 Enkur Hlf Epm2aip1 Eps8 Evc2 Fam107b Fam117b Fap Fcer1g Flrt1 Fnbp1l Galnt6 Gfod1 Ggnbp2 Gimap8 Glt8d1 Gm14410
Gm14895 Gm15446 Gm16867 Gm2a Gm4149 Gm4613 Gm4724 Gm7206 Gm7516 Gnpda1 Gpbp1l1 Gstm7 Gstt2 Gzf1 Hbb-bs Hmox1 Hook1 Igdcc4 Igf1 Igf2r Il1rapl2 Iqcb1 Iqgap2 Irf2bp1 Itga2
Itm2a Jrkl Kcnab2 Kdm4a Kdm4b Kdm4c Kdm8 Kit Klhl3 Klhl4 Krt18 Large2 Lax1 Lpgat1 Ltb Luzp2 Lyplal1 Maged1 Map10 Map4k3 Mcl1 Mctp2 Mecom Mkrn3 Mllt3
Mrc1 Mtr Mycn Myo5c Nadk2 Net1 Nfkbid Nlgn2 Nrxn1 Numa1 Nxf2 Nxt2 Osbpl1a Otub2 Otud6b Pam16 Patj Pcmtd2 Pdzd2 Pgr Pkhd1l1 Pkia Plec Plekhg6 Plekhm3
Pls1 Pnck Pogk Poli Polr1h Ppm1l Prkab1 Prrt2 Psma8 Pten Pygl Rbm39 Rbp1 Rcn3 Rfxap Rgs1 Rnf14 Rnf32 Rora Rpl17-ps9 Rpl36a Rpl38-ps2 Rps15a-ps7 Rps4x Rps6ka5
Rps9 S1pr4 Sall2 Samd1 Scd2 Scube3 Sdsl Sell Septin1 Sesn3 Sfmbt2 Slc16a7 Slc37a3 Smim5 Smpdl3a Sox6 Spata13 Spock2 Spop Ss18l1 St6galnac3 St8sia4 Stk17b Stk25 Stk40
Synpo2 Taf1b Tasor Tceal1 Tdrkh Tenm4 Thap11 Thbs1 Tlr2 Tmem254 Tmem255a Tmem268 Tox Tsnax Ttc28 Ube2h Vps18 Wdfy1 Wdfy4 Wdr20 Wnt16 Xk Xlr3b Ypel5 Zbed6
Zcchc3 Zfp110 Zfp180 Zfp2 Zfp268 Zfp36l2 Zfp433 Zfp445 Zfp467 Zfp518a Zfp52 Zfp532 Zfp605 Zfp783 Zfp790 Zfp831 Zfp951 Zfp976 Zfp977 Zfp991 Zfp992 Zfp993 Zfyve27 Znrf1
